Gene list: BRD-K25737009_-666_T3M10_6.0_h_40.0_um
Species: Homo sapiens
Database: Harmonizome dataset LINCS L1000 CMAP Signatures of Differentially Expressed Genes for Small Molecules
Set type: small molecule perturbation
Association: gene-small molecule associations by differential expression of gene following small molecule perturbation
Measurement: gene expression by L1000 assay

Increased expression (102):
- NFIL3 (nuclear factor, interleukin 3 regulated)
- PPP2R3C (protein phosphatase 2 regulatory subunit B''gamma)
- HMOX1 (heme oxygenase 1)
- RIT1 (Ras like without CAAX 1)
- EIF5 (eukaryotic translation initiation factor 5)
- BAG3 (BAG cochaperone 3)
- LGALS2 (galectin 2)
- KLF4 (KLF transcription factor 4)
- SIK3 (SIK family kinase 3)
- H2BC21 (H2B clustered histone 21)
- TOPORS (TOP1 binding arginine/serine rich protein, E3 ubiquitin ligase)
- CDKN2AIP (CDKN2A interacting protein)
- DNAJB9 (DnaJ heat shock protein family (Hsp40) member B9)
- ABAT (4-aminobutyrate aminotransferase)
- TNFAIP2 (TNF alpha induced protein 2)
- HSPA13 (heat shock protein family A (Hsp70) member 13)
- UBAP1 (ubiquitin associated protein 1)
- PPP1R15A (protein phosphatase 1 regulatory subunit 15A)
- ASNS (asparagine synthetase (glutamine-hydrolyzing))
- HSPA1A (heat shock protein family A (Hsp70) member 1A)
- HMGCS1 (3-hydroxy-3-methylglutaryl-CoA synthase 1)
- HSPH1 (heat shock protein family H (Hsp110) member 1)
- CCR7 (C-C motif chemokine receptor 7)
- JUNB (JunB proto-oncogene, AP-1 transcription factor subunit)
- MAFB (MAF bZIP transcription factor B)
- IRS2 (insulin receptor substrate 2)
- OSER1 (oxidative stress responsive serine rich 1)
- FOS (Fos proto-oncogene, AP-1 transcription factor subunit)
- CXCL1 (C-X-C motif chemokine ligand 1)
- NDRG1 (N-myc downstream regulated 1)
- CXCL2 (C-X-C motif chemokine ligand 2)
- PPP1R10 (protein phosphatase 1 regulatory subunit 10)
- NR4A2 (nuclear receptor subfamily 4 group A member 2)
- RELB (RELB proto-oncogene, NF-kB subunit)
- DDIT3 (DNA damage inducible transcript 3)
- AARS1 (alanyl-tRNA synthetase 1)
- HSPA5 (heat shock protein family A (Hsp70) member 5)
- TMEM176B (transmembrane protein 176B)
- FOXO3 (forkhead box O3)
- TEX10 (testis expressed 10)
- HERPUD1 (homocysteine inducible ER protein with ubiquitin like domain 1)
- CTH (cystathionine gamma-lyase)
- SOX9 (SRY-box transcription factor 9)
- PPM1D (protein phosphatase, Mg2+/Mn2+ dependent 1D)
- NFATC3 (nuclear factor of activated T cells 3)
- PAN2 (poly(A) specific ribonuclease subunit PAN2)
- H2BC8 (H2B clustered histone 8)
- HES1 (hes family bHLH transcription factor 1)
- DNAJB1 (DnaJ heat shock protein family (Hsp40) member B1)
- TSPAN4 (tetraspanin 4)
- HSPA6 (heat shock protein family A (Hsp70) member 6)
- PDLIM5 (PDZ and LIM domain 5)
- GADD45A (growth arrest and DNA damage inducible alpha)
- ARID4B (AT-rich interaction domain 4B)
- XBP1 (X-box binding protein 1)
- IER5 (immediate early response 5)
- FGL2 (fibrinogen like 2)
- PMAIP1 (phorbol-12-myristate-13-acetate-induced protein 1)
- STX1A (syntaxin 1A)
- FXYD6 (FXYD domain containing ion transport regulator 6)
- ATF4 (activating transcription factor 4)
- CDKN1A (cyclin dependent kinase inhibitor 1A)
- PKD1P1 (polycystin 1, transient receptor potential channel interacting pseudogene 1)
- PTP4A1 (protein tyrosine phosphatase 4A1)
- TSC22D2 (TSC22 domain family member 2)
- ANKRD12 (ankyrin repeat domain 12)
- NFKBIA (NFKB inhibitor alpha)
- PEG3 (paternally expressed 3)
- CCDC59 (coiled-coil domain containing 59)
- TSPYL5 (TSPY like 5)
- WSB1 (WD repeat and SOCS box containing 1)
- CADM1 (cell adhesion molecule 1)
- CCL19 (C-C motif chemokine ligand 19)
- MAFF (MAF bZIP transcription factor F)
- MCL1 (MCL1 apoptosis regulator, BCL2 family member)
- RNF19B (ring finger protein 19B)
- JUN (Jun proto-oncogene, AP-1 transcription factor subunit)
- 1060P11.3
- IGHM (immunoglobulin heavy constant mu)
- TGFA (transforming growth factor alpha)
- SLC3A2 (solute carrier family 3 member 2)
- IGKV1-5 (immunoglobulin kappa variable 1-5)
- FOSL2 (FOS like 2, AP-1 transcription factor subunit)
- CNOT4 (CCR4-NOT transcription complex subunit 4)
- DNAJA1 (DnaJ heat shock protein family (Hsp40) member A1)
- NRIP1 (nuclear receptor interacting protein 1)
- ASAP1 (ArfGAP with SH3 domain, ankyrin repeat and PH domain 1)
- DUSP1 (dual specificity phosphatase 1)
- CHIC2 (cysteine rich hydrophobic domain 2)
- RIOK3 (RIO kinase 3)
- ATF3 (activating transcription factor 3)
- WAC (WW domain containing adaptor with coiled-coil)
- ZFAND5 (zinc finger AN1-type containing 5)
- DUSP5 (dual specificity phosphatase 5)
- IFRD1 (interferon related developmental regulator 1)
- EZH2 (enhancer of zeste 2 polycomb repressive complex 2 subunit)
- SIRT1 (sirtuin 1)
- CXCL3 (C-X-C motif chemokine ligand 3)
- RAD9A (RAD9 checkpoint clamp component A)
- ARHGEF2 (Rho/Rac guanine nucleotide exchange factor 2)
- DDIT4 (DNA damage inducible transcript 4)
- ZBTB10 (zinc finger and BTB domain containing 10)

Decreased expression (73):
- ALCAM (activated leukocyte cell adhesion molecule)
- PIR (pirin)
- DKK3 (dickkopf Wnt signaling pathway inhibitor 3)
- MYOF (myoferlin)
- RNASE1 (ribonuclease A family member 1, pancreatic)
- COL4A1 (collagen type IV alpha 1 chain)
- CDH1 (cadherin 1)
- NETO2 (neuropilin and tolloid like 2)
- AGR2 (anterior gradient 2, protein disulphide isomerase family member)
- ADH5 (alcohol dehydrogenase 5 (class III), chi polypeptide)
- LPGAT1 (lysophosphatidylglycerol acyltransferase 1)
- CYB5A (cytochrome b5 type A)
- FASN (fatty acid synthase)
- TPGS2 (tubulin polyglutamylase complex subunit 2)
- S100A8 (S100 calcium binding protein A8)
- WFDC2 (WAP four-disulfide core domain 2)
- PPOX (protoporphyrinogen oxidase)
- RPS6KA2 (ribosomal protein S6 kinase A2)
- PRSS23 (serine protease 23)
- NAT1 (N-acetyltransferase 1)
- SCD (stearoyl-CoA desaturase)
- TPSAB1 (tryptase alpha/beta 1)
- APMAP (adipocyte plasma membrane associated protein)
- EFEMP1 (EGF-like fibulin extracellular matrix protein 1)
- PYCARD (PYD and CARD domain containing)
- ACSL5 (acyl-CoA synthetase long chain family member 5)
- CRABP2 (cellular retinoic acid binding protein 2)
- KRT19 (keratin 19)
- GJA1 (gap junction protein alpha 1)
- ADAMTS1 (ADAM metallopeptidase with thrombospondin type 1 motif 1)
- EPCAM (epithelial cell adhesion molecule)
- CETN2 (centrin 2)
- ADIRF (adipogenesis regulatory factor)
- MMD (monocyte to macrophage differentiation associated)
- OXA1L (OXA1L mitochondrial inner membrane insertase)
- FABP4 (fatty acid binding protein 4)
- CYP4B1 (cytochrome P450 family 4 subfamily B member 1)
- TPM2 (tropomyosin 2)
- SFTPA2 (surfactant protein A2)
- TACSTD2 (tumor associated calcium signal transducer 2)
- PON2 (paraoxonase 2)
- ID4 (inhibitor of DNA binding 4)
- SFTPB (surfactant protein B)
- CES1 (carboxylesterase 1)
- CD99 (CD99 molecule (Xg blood group))
- GLUL (glutamate-ammonia ligase)
- CCND1 (cyclin D1)
- SLPI (secretory leukocyte peptidase inhibitor)
- OLFM4 (olfactomedin 4)
- GZMB (granzyme B)
- PLS3 (plastin 3)
- RRS1 (regulator of ribosome synthesis 1)
- HOPX (HOP homeobox)
- CASP6 (caspase 6)
- TPSB2 (tryptase beta 2)
- SPON1 (spondin 1)
- SFTPD (surfactant protein D)
- MAOA (monoamine oxidase A)
- HLA-DQA1 (major histocompatibility complex, class II, DQ alpha 1)
- EMP2 (epithelial membrane protein 2)
- CA12 (carbonic anhydrase 12)
- P3H2 (prolyl 3-hydroxylase 2)
- LAMA3 (laminin subunit alpha 3)
- TPD52L1 (TPD52 like 1)
- FST (follistatin)
- NQO1 (NAD(P)H quinone dehydrogenase 1)
- ANXA4 (annexin A4)
- SERPINE2 (serpin family E member 2)
- AREG (amphiregulin)
- PTGIS (prostaglandin I2 synthase)
- SLC46A3 (solute carrier family 46 member 3)
- SELENBP1 (selenium binding protein 1)
- LPL (lipoprotein lipase)
